Organism: Homo sapiens
Source: Enrichr library RummaGEO DrugPerturbations 2025
Set type: genes differentially expressed after treatment with a drug or compound
Resource: https://rummageo.com/

Up-regulated or higher (276):
ACAD8, ACBD4, ACIN1, ACOT11, ACOXL, ADAM23, ADGRL1, ADRA2B, AFAP1L2, AGER, AMOT, ANGPT2, ANTXR2, APBA2, ARHGEF15, ARL4A, ARMCX6, ARRDC2, ASMTL, ASPNAT, ASTN2, BCDIN3D, BGN, BHLHE22, BMP7,
BTG1, C1orf210, C2CD4C, C8orf76, CACFD1, CACNG8, CADPS, CAMK2N1, CAPSL, CARD8, CCDC106, CCDC191, CD47, CD81, CDH10, CDKN1C, CFAP91, CFC1, CHRD, CIMAP3, CLDN3, CNPY3, COL26A1, COL2A1, COL4A3,
COL4A4, CPSF4, CPT1C, CPXM1, CRIP3, CRLF1, CRYM, CSNK1D, CTBP1, CXXC4, CXXC5, CYTL1, DMPK, DNAAF3, DNALI1, DNMT3A, DPP7, DRC1, DUSP28, DYNLT5, EBF4, ECI2, EFNA1, EMID1, ENKUR,
ENPP5, EPOP, FAM124B, FAM181B, FASTKD1, FCGRT, FERMT1, FGF4, FNDC4, FOXA1, FOXA2, FOXP1, FRY, FYN, FZD1, GAS6, GFRA1, GKN1, GLI1, GMPR, GOLM1, GPANK1, GPC3, GPR137B, GPR19,
GRHPR, GRID2, GSTA4, HDAC10, HLA-A, HLA-B, HOMER3, HPN, HSD17B4, ID3, ID4, IGFBP5, IKZF2, INTS10, IRX3, ISG15, ITGB8, KCNJ2, KCNK13, KCNN1, KIF12, KIF26B, KIZ, LGALSL, LMO3,
LMO4, LPIN2, LRRC4B, LRRIQ1, LRRTM4, LYPD6B, LZTS2, MACROD1, MADCAM1, MAF, MAP2K6, MCOLN3, MDH2, MLXIPL, MN1, MOBP, MPST, MPZ, NAPRT, NAT14, NDUFB5, NEBL, NPY1R, NRARP, NSG1,
NTF3, OAZ2, OCLN, OLFML2A, OVOL2, PAMR1, PAPLN, PAQR6, PDRG1, PGAP4, PIGB, PIP5K1C, PKDCC, PLCL2, PLEKHA4, PLPP3, POLR1B, POMC, PPM1H, PPP1R1A, PRKRIP1, PRSS2, PRSS58, PTER, PTN,
PTPN13, RABL2A, RAI2, RARB, RARRES2, RASGRP1, RBM47, REEP6, RFLNA, RGCC, RGL3, RGS2, RHBDL3, RHOU, RING1, RNASE1, RNASET2, RNF157, RNPEP, ROGDI, RORA, RPL13A, RPL3, RPRD2, RPS9,
RSPH1, RUFY1, S100A4, S100A6, SALL1, SALL3, SELENOP, SELENOW, SEPTIN6, SGF29, SH3BP5, SHC2, SHISA2, SHISA3, SHISA6, SIRT3, SIX5, SLC37A1, SLC38A1, SLC4A11, SLC7A11, SLITRK4, SMAGP, SMIM10L2B, SMIM43,
SMKR1, SMOC2, SNRNP70, SNTB1, SOX9, SPAG16, SPAG6, SRI, SRRM3, SUGP1, TACR1, TAFA2, TANK, TAPT1, TBXT, TCF7L2, TENT5A, TENT5C, TFDP2, TFF3, TFPI, TGIF1, TJP3, TLE2, TMEM178A,
TMEM221, TMEM91, TNFRSF19, TNFRSF25, TNNI3, TNNT1, TOR3A, TOR4A, TRAPPC6A, TSPAN33, TSPAN5, TTC6, UBXN10, UNC79, VCY1B, VIL1, VILL, WDR33, YBX2, ZDHHC4, ZFTRAF1, ZMYND8, ZNF10, ZNF114, ZNF580,
ZNF703

Down-regulated or lower (1202):
ANLN MACF1 KCNK5 SCFD2 SMPD1 WDR1 ANKS1B KCTD6 SERTAD2 MYSM1 SLC36A2 FMNL2 CCDC43 TNFRSF21 ZBTB11 OXTR CWC27 FOXQ1 RAB5A MAGEH1 GABRB3 HSP90AA1 EOMES PPP3CB IFIT3
DNAJC21 FRMD6 NYAP1 LIMA1 HNRNPU FNDC3B RABEP1 PODXL PSTPIP2 SETD7 ANKRD27 HYCC2 ZNF587 PVRIG CHL1 USP14 KPNA4 ARL6IP1 SH3RF1 DDX10 SH3D19 TMEM109 TFAM GOLT1A TGFB1
FLRT2 PKMYT1 NLN NBEA NOTUM PLS1 MYH9 RB1 GNL2 FHOD1 OSBPL8 TMEM150C MARS1 CORO2A PGAM5 FAM177A1 PPARGC1A SACM1L MAP3K20 JUN CTTNBP2NL DIMT1 ZNF552 TRPA1 SPATA9
RTN4 MAP3K8 XRCC5 SRPK1 NUDCD1 SLC39A14 SHB OR2V1 CBR1 TP53BP2 CCL2 FRRS1 BMPR2 PPP2R2C FUBP1 TBX20 RPRD1A CDC14A GLRX ICE1 NODAL CLPTM1 HSD17B7 SLC7A5 CPNE3
RASSF8 SERPINB9 ANP32E CHUK RIOK1 CAPN2 ACSM4 MRPL19 CCDC86 STIP1 HSPD1 ST8SIA4 PLCB4 GMPS RIMBP2 ONECUT2 SEMA3A PCDHB16 SAMD4B CD1D PORCN YWHAG PANK3 PLK2 ELOVL6
CRLF3 TUBG1 EI24 CDC50A JAK1 GLS2 UBR7 PPP2R2B CASTOR2 B3GNT2 LRRN1 TMEM100 SYNDIG1L STK17A SGMS1 SH2B3 KLHL6 LRRC3 AKIP1 UNC13B DENND1B CEP152 CHMP2B RFK ITGB1
PIK3R5 SLC4A7 FGD4 SEC22A UTP18 HLA-DQB2 CCDC177 SH2D3A PPIAL4G SLC16A5 CD300E SLC5A4 SERPINA2 MELK ADIG GRAMD1A OSBPL6 ARHGAP11A OTUD4 SIPA1L2 TM7SF3 L1CAM ARHGAP29 ZNF841 SLC4A5
TMEM123 TAC4 OAT SOCS6 POGLUT3 PTPN1 ZBTB21 BLOC1S6 SPATA18 NFKBIA COL9A2 RAD18 SMARCD3 COQ10B TNFAIP1 NXN LAMP3 EIF4G3 LASP1 MDN1 MAL2 GDF3 MMP12 PCBP4 PICALM
EIF1AD NUP58 KLF8 CLDN11 PCDHA12 ADAM10 TDG MFSD6L TOX2 NPC2 CCAR1 CDC42SE1 ZC3H15 CSNK2A2 LACTB NATD1 POLR2B TPP2 PTGFR PLSCR4 RRP7A HMMR REPS1 CDKN2D ADGRG2
UBE3A MYOF MSX2 MAP2K1 MCU RNF19A PTPN11 NPIPB13 NPPA DDX56 TFRC FAT3 CEP170 PDCD6IP PTGES3 CNOT6 LARP1B FAM3C FAM219A PKNOX1 ZNF354B CHGA DDI2 AKT3 SLC1A1
SUCLG1 MAP7 CTR9 ELOVL2 WNT3 HES6 SMIM13 NEDD9 CAV1 KPNA1 KLF7 SEMA5A FAM24B RET ZFPM2 PROK1 MAP3K3 SGTB HMGCS1 NUAK1 LRRC8C SANBR ZNHIT6 DYNC1I2 ACTL6A
GPHRA MLYCD CEP128 PPP1R2 PIGU KHDC4 RSRP1 RBM46 DNAJC6 SNRPN RSRC2 LMLN WWC2 TOP1 MTPN WDR7 FGF17 SLC25A2 CASP8AP2 LRRC8B AIRE MICU1 ZPR1 DGAT2L6 MSMO1
EIF5A2 STIL WDR45B TENT4B CLIC1 ARF1 G3BP1 ERI1 EXOC5 SLC25A53 GSC MAP3K14 COG3 OLR1 USP22 GOLGA3 PLAAT5 SMAP2 HLX HNRNPLL LIMD1 RDX MAPK6 GRB10 SLF1
CCNA2 KDM6A DNAH10 CDH20 KCNG1 MOSPD2 PGM3 SSR1 KATNA1 CYB5R4 PSMD1 BRDT INSYN2B ZWILCH CLIC4 IWS1 TUBB2A PPP1R15B NUP107 NECAP1 KPNA2 SEPTIN11 LIPG TOMM70 OR1L6
SC5D ABCD1 PTTG1 SORCS1 B3GNT5 TES ZSWIM6 DHX9 SLFN5 TMEM63A EGF CXCL8 ZDHHC21 HMGA2 LIFR DDA1 JCHAIN GNAQ VIM GRPR CCNG1 CAMSAP1 RAB18 ADCY8 GATA4
SORT1 SOCS3 SLC1A2 NMU ENC1 IGFBP6 TXNDC5 BNIP1 DGKZ CD2AP KLHL20 DDX18 ZSWIM4 VANGL1 HYCC1 JOSD1 GPR63 UAP1 ITGB7 SLC9C1 PPP1R18 MCAM ALAS1 TSLIG3A PLA2G3
ATP6V1A ECPAS RAB7A PDIA4 TDRD7 PRRC1 BTK PAFAH1B2 GFPT1 NDUFB4 VPS37A NUDT21 NTN1 PAQR5 GLIPR1 RNF41 ZNF792 CPEB4 PDZD4 CLEC14A TCP1 ENPEP AKAP6 GLCE TRAPPC8
NT5DC3 TTL ARHGEF12 ZNF254 ADH6 GNG2 PTGFRN CLMP EIF4G2 PTPRG SLC25A13 ST3GAL2 CHFR FBXO5 DDX46 PPIP5K2 ZNF730 COCH ATP6V1B2 ADAM9 TNFAIP8 SYDE2 CD48 NPC1 TMEM131
RAB20 CDC42BPA RAB1A PBRM1 GNG12 NOX4 H4C15 HEATR1 CYB5B UXT HMGCR RAP2A C5 DNAJC25-GNG10 NANP LEFTY1 APOL6 RFPL2 TMEM185A IQGAP1 RAB8B SYNE3 KIAA0586 PLEKHA8 DIAPH3
ZIC2 LRRFIP1 ENTPD7 RALGAPA1 SLC22A15 GADD45B CNTN4 U2AF2 ANKDD1A BHLHE40 SLC3A2 SKIL FBXL17 PLCXD1 GABRB2 TANK MKRN1 VLDLR ALPK2 GYPB ETS1 RFFL FNBP1L PRAC2 BAG3
PLCE1 SREK1IP1 ZSWIM5 PCDH10 TCOF1 LONP2 WBP11 PHF2 ZNF143 C2orf69 TMED2 GSTM2 MFAP4 ARHGAP10 GRSF1 PRND BIRC2 FOXO1 ZBTB40 PXDN GARS1 IL18R1 EVA1C TMOD3 NUDT11
UGGT1 HACD2 COL6A1 RSRC1 SLC2A13 ST8SIA1 DENND2B IDH3A RHOBTB3 SPIRE1 TPM4 TMTC3 ATF7IP2 DNA2 EPHX1 TMOD1 RPE PLEKHG4 MED12 SMC3 LRRK1 MEGF9 PHF10 MATN3 THADA
PARPBP DNMT3L DIAPH1 MANEA FKBP4 SASH1 AGFG2 ITGAV RREB1 PGM2 FANCB GUCY1B1 PRKCH FBXO27 MYL7 PPM1A NPR2 DPP9 HSPH1 SWAP70 SKIDA1 SLC30A4 SOWAHC TMPRSS4 ASNS
TWF1 ADAMTS1 ZC3H18 TOMM20 HLA-DRB1 FEM1C PKM RBM20 UBAP2L MARCHF3 SEL1L TGIF2LX GNPTAB LZTS1 NUP93 SLC9A5 EIF2A PSMD10 NQO1 LIX1L PNN LPP PITX2 MCL1 RRM2B
MTAP KNSTRN EDA TMEM40 ACTR2 SLC7A1 CSGALNACT2 SHOC2 DPPA3 RTN4RL1 UTP20 TMEM135 TAB3 HECA TRIM3 VCL SLC25A24 RALA CNN3 SLITRK2 NHLRC1 CSE1L TOX4 CHMP1B DCAF1
YY1 LRRC59 SBDS MANF AQP12A FBXW7 HIPK2 TRAPPC10 XPOT SLC36A1 USP53 CRY1 TMED7-TICAM2 SQLE GCNT2 SLC9A7 ACKR2 UBAP2 BTBD1 DACT2 MFAP3L ARHGAP18 PDE4DIP CER1 RRBP1
ROCK2 TOM1L2 FOXJ2 PPM1K LSM8 CDK14 RIMS2 QPCT MIPOL1 MYO1D CNN2 ATP2A2 RAD23B SLC35B1 PTBP3 LARP4 ATL2 SLCO2A1 YARS1 MYBL2 USP46 TMEM138 PRKX LDLR SMAD6
ZBTB41 GLO1 CALN1 DPP8 ARHGAP28 RFESD BBC3 RNGTT PMEPA1 CDK1 ERVH48-1 LIMK1 KIAA0825 RCOR3 DSCAM PIK3R4 SERINC3 GGCX CDK17 KLF6 MAGI2 NMT2 RAMACL YES1 CCDC3
NANOG TAX1BP1 DDX59 R3HDM1 MOSPD1 LAPTM4A LEPROT RNASEH1 PIGA CALB1 TARDBP KDSR AGK CDKN3 MARS2 LRP8 HS6ST1 EBLN2 PSMD3 APAF1 KIFC3 CEP57L1 AK8 TMPO REEP3
NRP1 INTS8 GFM1 GNB4 CDC42EP3 SPRY2 NT5C2 LLPH FREM1 ARK2N PLRG1 ZFP36 ACOX1 MIXL1 NALF2 SLC2A3 HLA-DQA1 STK26 THAP1 DHX29 STRN3 WDR4 ADCY10 TWSG1 IPMK
SEZ6L MAGEA11 GNAL WASHC5 SMARCA5 HSPA8 MAGEB17 ARHGAP39 RAB5C VKORC1L1 BRPF3 CAP1 NUDT15 C18orf32 TAF1D ZNF217 NPAP1 MIB1 MINDY2 XPO4 BDKRB2 ENAH MTDH STT3B SLC25A35
NUP160 VCAM1 PCDHB11 ATF6 ZNF655 LMNB2 GTF2E1 TAOK3 MGAT5 IQCF1 ZNF138 FSCN1 MYORG APOBEC3C LEFTY2 WDR47 DTWD2 BPNT2 DARS2 CSRNP1 SMAD7 MAGI3 GRM2 FMN2 SH3GL1
STAU1 BDP1 SOAT2 STC1 METTL17 IL17RA COPB1 TENM2 ACVR1 KCTD9 PRKD3 IGF1R CLN8 GPHN TRIP10 UFD1 USP38 MERTK GABRP JPT1 LPIN1 STK38L SIAH2 HSD17B12 HNRNPM
USP15 CARS1 NPPB NAA15 HNRNPL BAZ1A MTREX KIF14 CDCA7 PYCR2 RAPSN OR9Q2 PPP1R16B EML4 TMCC1 GALNTL6 JMJD1C GADD45A HS3ST3B1 ATF3 MCTP1 ARFGEF3 FDFT1 WSB2 MNX1
CRK MED17 PPIG MCC HJURP NOC2L TMEM87B RRP9 CDR2 NCBP1 COL4A2 PATL2 AHCTF1 VTA1 EFL1 MZT1 TSPAN13 CKM KPNB1 FAM107B GID4 NR0B1 APOBEC3G ELOA BCAR3
MAP4K4 NR3C1 CCND3 FUBP3 MTHFD2 TFPI2 SNAPC3 THSD7B ZNF438 NUP98 MACIR NUDT10 HERPUD1 FAM91A1 CCDC81 IFITM1 ACADM MAPRE1 DUSP14 SHROOM4 ZNF654 SPCS3 SLC24A5 MAP3K4 C2CD2L
DTNA IPO7 ACHE NUS1 MAD2L1 TLCD4-RWDD3 SPEGNB L3MBTL3 NHERF1 ST3GAL1 SH3BGRL SRFBP1 CLIP1 TIMP3 TPGS1 C1orf174 CYP3A43 CLTRN AFAP1 C8orf34 SETD3 LRRC8A SLC25A51 ATP12A EIF4G1
PCTP PEG10 TTC39B ACACA USO1 EPHA2 DDX47 RYR2 STX12 GNA13 IVNS1ABP POU2AF1 SEC24D PIKFYVE COBLL1 GABRA1 DUSP5 UPK1B ATG4A GALNT1 AP1S2 VCP ARHGAP31 TRHR MLXIPL
RAB6D ITSN2 AKAP13 IDH1 IPO4 VDAC2 PAG1 KIF20B SGCB RIC1 GALNT10 CXCR4 PMCH ZC3H13 GPM6A TBC1D9 ADAMTS4 SLC46A3 STK24 TRABD2B CEP135 CLINT1 NUDT19 TTF2 PIP5K1B
APOBEC3D PLPP4 RAPH1 PPY ST3GAL5 B4GALT4 PIGK SUPT20H SLAMF1 SCRN1 OSTF1 FER SUCLA2 RPS6KC1 HIGD1A WNK3 CS MTIF2 USP2 VMP1 UBL3 TNFSF9 FKBP5 CPT1A MIMS1
EIF2S1 DHRS2 SLC71A1 ITPR2 COL5A2 HSD17B3 ZNF229 RORA ANGPT1 BICD2 PUM3 GTF3C2 C1GALT1 RELN MMS22L TANC1 ZNF560 RAPGEF5 EIF2B2 SMAD2 FGF13 PRSS35 ACTN1 CCDC47 MCM9
ENPP1 PEA15 MYDGF USP43 TVP23C-CDRT4 UBE2S BTBD10 ETV3 ANXA7 ERP44 POTEF COL13A1 NCKAP1 INPP4A AGO1 CAMKK2 NFU1 SYNM YWHAH SLC25A48 RAP1GDS1 SPARC UBE3C SPRYD3 TNS2
MAPK7 DNAJB5 PLK3 ARHGDIA FAM114A2 USB1 HNRNPK ABCG4 NDUFS1 GPR37 MEST SDE2 MAP2K3 ARHGAP40 MAFG CEP85L RAB33B PAX6 RNF114 CHORDC1 PDPK1 SAMD11 SEPTIN10 KDR CLDN24
SPTSSA SLC36A4 HLA-DRB3 PLXNA2 PDHB MASTL SLC30A7 AARS1 GSPT1 MICALL1 SCD5 AP4E1 RBM19 SHLD2 MYOCD NEUROD4 PALLD WDR44 ACSS3 ALDH3A2 LBR GPR161 RRM2 MID1IP1 MNAT1
RHOB SPOCK1 ACTG1 ZXDB PLSCR1 PDE12 TUBB6 PITPNB RABL3 SSR3 HS3ST3A1 ARRB1 NUP153 STRN FBXO22 KCNH8 MTMR2 CAV2 FBXO33 OVCH2 ALMS1 ABCE1 ASCC3 EPS15 ITGA4
CALM2 CPAP ITGB5 MYADM DNM1L ABHD5 U2AF1 NOCT SACK1D LMNB1 HNRNPUL1 GOT2 SRC NAP1L4 NEK6 SRBD1 DNAJB6 GAN RFWD3 HSPA5 SCYL2 DRC3 JMJD6 MXRA5 DIO3
PCMT1 S1PR3 NOLC1 CLCN3 NFAT5 STK40 H2BC26 SEPTIN5 SLC15A4 CCT2 MLLT11 LONP1 SEC23A IDI1 FAM167A WASHC4 EIF2AK4 MAP3K21 SEC24A BNIP2 APOBEC3F BZW1 CDK2 TMEM11 MAP1LC3BP1
PIK3CB ALAD SLC2A14 HOMER2 PCNP ZZEF1 ADAM19 IER3 PDE10A CIP2A GPR39 BMPER TUT4 ISCA2 CBFB MINDY3 KALRN BACE1 TAGLN2 SHISA9 CORO1C PDE4D C1orf21 CENPI RNF125
GALNT18 HYPK

Set: GSE251992 1 V 0 SARACATINIB HUMAN
Study: GSE251992
